# K562 AVAGACESTAT 10NM 24H

Organism: Homo sapiens
Source: Enrichr library Sciplex Drug Perturbation Signatures 2025
Set type: genes differentially expressed after treatment with a drug or compound
Resource: https://jaspar.elixir.no/

Up-regulated or higher (497):
ZMIZ1, ASXL2, PIEZO1, PCNT, PPP1R12B, BSG, TRAPPC12, KIF14, PTDSS1, SMYD3, CEP192, ZSWIM6, MND1, DNAJC1, GALK2, TLN1, PWWP2A, EXOC6B, CNTNAP2, UBTF, WDPCP, SYCP2L, RPL15, RPS6, CHFR,
RPS20, SORT1, ZFP64, CASP8AP2, ZMYM4, DNAJC10, CLYBL, RPN1, PRR14L, SUCLG2, IMMP2L, ARID3A, RPF2, RPS11, LOC112694756, CST3, ZNF12, PRRC2C, XPO1, ACIN1, KCNQ5, DDX23, RBFOX2, COPA, ABHD18,
RPS18, ASH2L, ADAMTSL4, JUP, XPO6, MRTFA, SUPT16H, USP34, FAM222B, PSMD4, PTBP3, CDC16, ITGB1, SRSF4, TANC2, RAD51C, TRAPPC9, HSPA5, ISG20L2, MTHFR, BRWD3, TUBB, TPX2, ERBIN, DNAH14,
FLNA, ABO, ELAPOR2, EZH2, CSMD1, ARID2, TRIM27, UCK2, MYBBP1A, NFAT5, ATAD2B, SOD2, EIF5B, SENP6, SLC33A1, PMM2, METTL15, RAI14, ITGA5, RRM2, AMFR, NSD2, MAPK8, RPS8, PPIE,
USO1, HIP1, SMC5, CENPF, GRSF1, SAMD4B, PRR11, BAZ1B, POTEF, GLUL, ORAI2, KLHDC10, COMMD10, EIF3B, RPS12, GANAB, NR1H2, KDM6A, FRMD3, MUSK, DIAPH3, TASOR2, TUBA1C, SAPCD2, NLK,
SLC9D1, DDX6, PHF19, SCAP, MKI67, SCD, DIAPH1, ADD1, HCFC1, ATP5PB, RAB11FIP1, ANKMY1, DHX34, CPED1, RBM39, LRRFIP1, RCC1L, SATB2, ANAPC5, UBB, FARSB, ACTN4, ATP1B3, TAF3, BLVRB,
PHKB, HDLBP, SF3B3, STAU1, EEF1A1, PTGES3, ENO1, PIGC, SLC20A1, SACK1A, TMEM123, MAP4K3, NQO2, NDUFA10, LONP2, PPP3CB, TNFRSF1A, KRT19, CYRIB, ACTG1, PTPRC, DLG1, MDN1, SYCP2, SON,
FUBP3, LRIF1, PCDH9, TXNDC11, LRP8, ZNF850, WDR70, MAP1B, USP20, TRAK1, KIF20B, RPL18, BST2, VCP, STXBP5, CPSF7, CTNNB1, HERC1, TNFRSF1B, SH3BGRL, RCOR1, RPS3, SMYD2, CHD4, CNOT4,
CALR, C2CD2, STARD7, GPC5, LMAN1, VPS13B, INVS, RAD51B, PHB2, ADAMTS19, TENM1, BTN3A3, RLF, RPLP1, SAE1, NEK1, RPS13, AFF4, IRF2BPL, SRRM1, TOR1AIP2, B2M, GATA2, CEP350, CXXC5,
CSNK1G2, TATDN1, PARD3, KHSRP, AHI1, RBM5, SET, GYPC, PNKD, HMOX2, MACROD1, NFATC3, AGO1, POM121, ABI1, CMSS1, H3-3B, CD151, SRSF11, IQGAP2, RYBP, GRAMD1A, ADAR, MIS18BP1, STIM1,
EHD2, NSD1, RPL12, TAX1BP1, CALU, WNK1, CMPK1, ABCC4, MAPK6, GAN, CS, HIC2, MCM3, CNTN5, CDC42, PGK1, UBR5, TUT7, CHD9, TPR, ZNF500, U2SURP, USP47, PTPN18, HMGCS1,
FBXW7, LDHB, WSB1, RHOG, RBM15, SSR1, DHX37, SLC20A2, GAPDH, RPL14, RBM3, RACK1, RB1CC1, RPS5, FXYD5, PTK2B, CDK6, MALRD1, SFXN5, PLAGL1, FAM78A, DDX1, CLASP1, PPIB, PPP5C,
IPO9, NEDD4, PDIA6, LAPTM4B, SMC4, PPP1R9B, PROC, PHF8, MORC2, PSMD11, KDM5B, ACLY, NEB, FANCL, FBXL4, PDIA4, HBG1, CENPE, EXOC4, IQGAP1, UBAC1, SLC2A13, YIF1B, BTNL9, TCF7L2,
TMBIM6, NOL10, CDH12, MPHOSPH9, POMP, DCAF10, CTSD, GOLGB1, ADAT2, MBNL1, SLC25A16, SPIDR, METTL8, RPL4, NMU, TM9SF3, RYR1, CADM2, MTR, HBE1, SNTA1, PABPC1, SNX8, SMURF2, CLTC,
SPC24, KDM1A, NACA, PRKX, COP1, MAP4K5, LAPTM5, THOC2, NUCKS1, TOP6BL, PHGDH, NPEPPS, STAG2, ARTN, SQLE, RFX2, HS2ST1, COX8A, ARHGAP11B, MTMR3, FTL, TBCE, HDAC8, GBE1, HSPG2,
NELFB, TAC4, CCM2, SLC7A11, CMBL, CIZ1, ANXA2, PLXDC2, SSRP1, NUP153, PMEPA1, SERBP1, SIK2, RHBDD2, KIAA1958, KBTBD2, RAB3GAP2, R3HDM4, DNAAF5, EXTL3, ITPKA, APLP2, TIMP1, TRIM28, SLAIN2,
HBG2, URB1, SLC1A5, MYO9B, EEF2K, KIF4A, PTK2, EEF2, YWHAE, HSD17B11, FAM120A, TMF1, XRN1, PGPEP1, PTBP2, BCAP31, CLIP1, TADA2A, ANAPC16, RHAG, OGA, USP14, GCLC, EIF4G1, INSIG1,
CHML, DMD, MFSD12, JMJD1C, EXOSC5, CCDC88A, SH3D19, EIF3K, OFD1, ANK3, ALG3, SMARCA4, DLGAP4, WDR12, ZNF106, HUWE1, NGLY1, KMT2D, RTN4IP1, RPS9, GALNT2, TFPI, EP400, ZC4H2, ACD,
PFN1, SCAF8, DHCR24, SRRM2, PCMT1, REEP5, PIK3CB, ZNF251, HP1BP3, PARP1, CTSC, ZFAND1, SCAF11, PRKDC, RORA, DYNC1H1, MSMO1, BRIP1, ARPP19, NAV1, CCNF, TGFBR3, LYRM4, TCERG1, LYRM7,
NUCB1, SCLT1, MEF2C, ZMYND8, EPRS1, TTC17, BCL2L13, KDM4B, MEGF9, PAPOLA, ITSN2, LPIN1, MICOS10, CDC25C, TTLL11, AHCYL1, GATAD2B, PACSIN2, TRPM7, ASCC3, CHCHD2, FHOD1

Down-regulated or lower (498):
MTFR1, MDH2, AGAP1, ST6GAL1, BNIP3L, IP6K1, SRBD1, PPP6R2, GNB1, GMPS, SLC25A13, TNRC6A, ITCH, TMEM59, KANSL1, EFCAB14, SKAP2, ASH1L, ZNF800, VEZT, PRMT3, SAFB, CD2AP, GSPT1, ETV6,
ZNF638, LRRC8B, RPL37A, MON2, TLK1, WDR33, ATP6V0E1, RPL7A, MED4, USP15, WDR19, SEPTIN9, ANKMY2, RABEP1, AAK1, LRBA, VDAC2, SCARB1, CDKAL1, EPB41, USP24, BMPR2, CELF1, MBNL2, KMT5B,
ADIPOR2, CBX5, FAM13A, PPM1H, NUP210, RAPGEF2, WWOX, NUP155, G3BP1, OTUD5, SRSF10, CCNI, TMEM116, SAMSN1, GOLGA2, HIBCH, KPNA6, CELF2, KCNH2, MACF1, CARD11, PRKCB, RPL3, NPLOC4, TPD52L1,
CR1L, SAMD8, ITFG1, TOMM70, CAPRIN1, TUBA1B, ANKRD27, KRT18, RNF38, SYNRG, LETM1, PAFAH1B2, ETFA, NPM1, GNGT1, RPL30, ARID4B, SH2B3, LIN28B, FAF1, DST, PIGU, HNRNPU, CLASP2, RABGAP1L,
GLYR1, PHTF2, PPME1, XRCC2, FLOT2, ZEB2, KPNA1, FAM171A1, ZNF121, GCN1, SPG11, CCDC57, CCSER2, KRT8, TIAL1, SEC31A, RTN4, ADAMTS3, CREB5, MAPKAPK2, LUZP1, PIKFYVE, ARHGAP18, SIPA1L1, EIF4B,
LGR4, ANO10, ZNF609, TMEM41B, RANBP9, MEIS2, NDUFB7, S100PBP, R3HDM2, STAT3, INO80D, MYO19, RSRC1, BCR, ABCA7, MVD, COMT, RERE, RPL29, MKLN1, STX12, CMIP, MCEE, TBL1XR1, DIDO1,
MCPH1, MSL2, CCT3, PARD3B, P4HB, CDK13, ZDHHC17, SMARCA5, RABEP2, ICA1, VPS26A, RPL37, EVI5, DRC8, DENND1A, CDC42BPA, PCM1, PPARD, COG5, UBR4, CLCN3, CENPP, CNKSR3, SNAP29, TAMM41,
WDR20, PHACTR4, SCN9A, CD44, TENT2, FHIT, SLCO2B1, NCOA6, DSTYK, CTBP2, EIF1, KIF21A, BCAS3, ROCK1, MYH9, NCOR1, VWA8, NSMCE2, PHF14, LIN52, FBXO28, ALDOC, DHX15, RNF24, WTAP,
SOS1, DDX46, PTPRA, PHC3, SMC6, XPR1, YDJC, TRIM33, SRPK2, LTBP1, CASK, UBE3C, SPATS2, C2CD3, ANKRD13C, PI4KA, PICALM, TAF15, PARD6B, SEPTIN6, SYNGAP1, NFIA, CACUL1, KIAA0232, SCMH1,
MBOAT7, NCOA4, ZNF445, GGNBP2, CBL, SOX5, KARS1, MCM4, SNRNP40, PPM1D, GYS1, MRPS16, LIMD1, ABHD5, KHDRBS1, DOCK8, RBM26, KIF3B, NSUN4, ZNF586, RPRD2, NIBAN1, RBBP4, BICD1, SMAP1,
BAZ2A, TAPBP, TOX4, RPL7L1, PHLPP1, ZBTB38, UBE2D2, NR2F6, CHCHD3, EML4, TAGLN2, TIMELESS, REV1, TCEA1, PIGN, ZFAND3, TTC21B, PDE4D, TFDP2, MAPK14, ROBO2, EXOSC1, MAP3K14, SETD5, TPT1,
USP6NL, STRN3, ATAD3B, ABL2, UGGT2, PDE4DIP, SKIC3, IST1, JAK2, USP4, NDC1, ANKRD28, CANX, ELF2, SLC25A37, RPL35, PALS2, WWP2, MRPS27, MMAB, PFKP, FAM178B, RHOH, ZBTB35, AP3B1,
N4BP2L2, AFF1, ATP6V0A1, UBR3, SSH2, ACAP2, MAPKAP1, XKR3, ARHGEF12, PHAF1, NFE2L2, SRSF7, ZC3HAV1, EEIG2, VGLL4, SUZ12, MINDY2, PRKCA, PDSS2, XPO5, LDHA, PAPSS1, ANKRD52, NUMB, PSMA1,
METAP1D, CLIC4, SUCO, CHST11, PCSK7, SNX14, BRAF, SETD2, SMAD3, TET1, RHOT1, WDFY3, UBE2E3, SPIRE1, TMOD3, THADA, ADGRB3, KAZN, ALDH1A2, PKM, TCF12, RBL1, PIP4K2A, SCAND3, CRADD,
MICU1, BRWD1, ADD3, TRIT1, DDX60L, COPE, SMARCA2, SNRPA, RPL11, TTC28, CLN6, HSP90AB1, ECD, USP48, SHLD1, DCAF5, HDHD3, NUP205, FBXO11, ASPM, ADAMTS14, SPTLC2, VWDE, MYO1D, ABL1,
PPIL2, SUPT3H, EEA1, GPHN, FBXO34, AGPAT3, ADCY8, DIP2B, FBXL13, G3BP2, ABHD2, DNAJB6, RPL27A, CBR4, IGF2BP1, MARK3, NSRP1, ATP2C1, MTFMT, MYSM1, CUL5, CWF19L2, OSBPL8, CAB39, RPN2,
ZFPM2, AFDN, VARS1, R3HDM1, GOLGA4, SPOPL, ASL, SCFD2, RIPOR3, FNIP2, MAPK1, VRK2, GNPDA1, RHOBTB3, GNAQ, CAPZB, LCORL, METTL16, SERINC5, CPSF6, MICU2, AK1, FBXO17, FASTKD1, CEP85L,
RAP1GDS1, ZNF789, PPP2R5E, ELOVL5, UNC13D, ARHGAP6, SREK1, TMEM131L, MYLIP, RPTOR, CUL3, PTPN11, EPC2, MECP2, RNF169, RDX, DNM2, BMP2K, SLC23A1, NRDC, STK38, SND1, GRB10, NDUFS1, FGGY,
HBZ, UBXN2A, HERC4, BCOR, DEAF1, FLNB, RPS6KC1, REV3L, KLHL22, PLIN3, LYN, ELOF1, NAP1L1, PPIP5K1, ELOVL6, RPS6KA3, PARN, KMT2E, TNKS2, ATOSA, SPATS2L, SLC3A2, TNIK, MTX2, UGDH,
NOL4L, SLC30A9, CUX1, WAC, ZNF652, VAPA, UQCC1, TMEM63A, PCED1B, HPCAL1, RNF157, BPTF, RNF34, ERICH1, ZNF3, ABCB8, RNF115, CENPK, PCNX4, GART, MRPL13, IGF2BP2, USP32
